# ZNF428

Organism: Homo sapiens
Source: CM4AI KOLF21J CRISPRi Gene Perturbation Atlas, Harmonizome

Up-regulated genes (248):
PTPRH, CPXM2, C1QTNF9, S100G, EIF1B, KIF5A, PCDHA3, CTSB, LRRC31, POLR2B, SPDYE4, TAOK3, CDKN2D, ISL1, IFNE, PAQR8, ERLN, TUBAL3, PTH2, RBFA, SUN3, SRPX, MS4A10, SYNGR4, RXYLT1,
LCT, EIF2S3, MPHOSPH9, KIRREL2, MYMK, PGC, TMEM171, TPPP3, STAC3, DLL4, ERV3-1, CCNB3, TIPE2, SPOCD1, GPRC5D, NPIPA3, DOK2, SLC18A1, KCNK2, RIC3, PDE7B, LIPF, TUBA3D, HS3ST6, HHIPL2,
RASAL3, AOC1, MARCOL, MYH8, VSX2, LHFPL7, SH2D6, DCAF5, TMPPE, CLDN22, LYNX1, ZNF556, CEACAM21, DLK2, CCDC88A, CXorf65, RAET1E, TCEA1, CCN5, LYZL6, PAX9, OLFM4, SPACA9, LCN9, WNT9B,
HES7, ASGR2, NAA11, ARHGEF38, MYL10, POPDC3, JAML, WFDC1, NTRK2, ATP1B4, FUT3, CCDC51, TWIST1, SLC26A1, KLHDC4, CCR8, CRHBP, OPRL1, MRPS33, RAB27B, RLN3, HHATL, ADRB1, LRCOL1, CD40,
SPATA4, CLDN16, POLR1A, TCEA3, OLAH, GREM1, GPR26, C2orf42, LRTM3, NR1I3, CLEC18A, PNMA6F, TNC, TM4SF20, AQP9, LOC730098, MAPK9, OR2AG1, SAA1, MC4R, MAGEA9, THRAP3, CCDC197, MAGEB1, MGAT1,
KCNA2, NLRP9, TRMO, ZP2, ERVV-2, DDX19B, SAR1B, MLPH, PNOC, GPBAR1, FSBP, KCNAB2, H2BC1, KCNC2, PCDHB10, LRRC72, COL12A1, FYB1, PHGR1, GBA3, KCNJ1, CYP26B1, MTMR11, FZD1, ZNF441,
LOC124903233, RNF8, CFAP276, KMT2A, ASB5, NPAP1, DDO, FAM110A, SSTR5, SCN4B, KRT7, APOC4, CHAD, HEPN1, WT1, H1-6, BTN3A1, CX3CL1, SPATA22, TEX55, MANBAL, HIGD1C, PDZRN4, MKS1, MIOX,
ZNF280D, XCL1, CLEC3A, NR4A3, SLC6A2, ITGB7, WFDC9, SMIM28, DCLK3, NXPH3, GATA1, TMDD1, GPR150, DCC, KLRK1, GPR4, PKD2L1, A3GALT2, SIGLEC7, CDSN, PLIN1, C9orf152, DUSP10, RGS8, ABCC1,
SP9, MOV10L1, HBQ1, ABHD8, ODAD2, ADAM12, NYX, OR52N5, KCNK4, PLB1, CEACAM20, H2BC3, INSYN1, TCAF2, SLC5A1, RAB3B, HTRA4, NLRP3, TCF25, IMPG2, MLNR, GALNT9, OR52A5, DAPL1, IL40,
ZNF436, ADGRG7, LIPA, URB2, OR13A1, ZNF696, POC1A, PLAAT4, SLC25A16, DOK7, GPX2, APOBEC3A, CENPH, PCDH12, ARHGAP10, SH3BP5L, MYO7B, OGFRL1, GOLGA8K, KCNJ5, UFC1, C9orf72, TMEM60
